Organism: Homo sapiens
Source: Harmonizome dataset CMAP Signatures of Differentially Expressed Genes for Small Molecules
Set type: small molecule perturbation
Association: gene-small molecule associations by differential expression of gene following small molecule perturbation
Measurement: gene expression by microarray

Increased expression (97):
- AKT2 (AKT serine/threonine kinase 2)
- ANGPTL2 (angiopoietin like 2)
- APLP1 (amyloid beta precursor like protein 1)
- ARC (activity regulated cytoskeleton associated protein)
- ARHGAP35 (Rho GTPase activating protein 35)
- ARVCF (ARVCF delta catenin family member)
- ASAP3 (ArfGAP with SH3 domain, ankyrin repeat and PH domain 3)
- ATP2B4 (ATPase plasma membrane Ca2+ transporting 4)
- BICDL1 (BICD family like cargo adaptor 1)
- C1QL1 (complement C1q like 1)
- CARTPT (CART prepropeptide)
- CASQ2 (calsequestrin 2)
- CD34 (CD34 molecule)
- CDO1 (cysteine dioxygenase type 1)
- CEP295 (centrosomal protein 295)
- CLEC3B (C-type lectin domain family 3 member B)
- COL4A2 (collagen type IV alpha 2 chain)
- CPM (carboxypeptidase M)
- CPNE7 (copine 7)
- CPSF1 (cleavage and polyadenylation specific factor 1)
- CTNS (cystinosin, lysosomal cystine transporter)
- CXCR4 (C-X-C motif chemokine receptor 4)
- DAPK3 (death associated protein kinase 3)
- DICER1 (dicer 1, ribonuclease III)
- DNPH1 (2'-deoxynucleoside 5'-phosphate N-hydrolase 1)
- ELOVL5 (ELOVL fatty acid elongase 5)
- ESR1 (estrogen receptor 1)
- EZR (ezrin)
- FAM30A (family with sequence similarity 30 member A)
- FHL1 (four and a half LIM domains 1)
- FN1 (fibronectin 1)
- FRMD8 (FERM domain containing 8)
- FUS (FUS DNA/RNA binding protein)
- GFI1 (growth factor independent 1 transcriptional repressor)
- GNPTAB (N-acetylglucosamine-1-phosphate transferase subunits alpha and beta)
- HAB1
- HCN4 (hyperpolarization activated cyclic nucleotide gated potassium channel 4)
- HERC4 (HECT and RLD domain containing E3 ubiquitin protein ligase 4)
- HFE (homeostatic iron regulator)
- HOXB5 (homeobox B5)
- ICOSLG (inducible T cell costimulator ligand)
- IFT27 (intraflagellar transport 27)
- IL2RB (interleukin 2 receptor subunit beta)
- IL6ST (interleukin 6 cytokine family signal transducer)
- INSL4 (insulin like 4)
- ITGAM (integrin subunit alpha M)
- KCNN1 (potassium calcium-activated channel subfamily N member 1)
- KIT (KIT proto-oncogene, receptor tyrosine kinase)
- LDLRAD4 (low density lipoprotein receptor class A domain containing 4)
- LILRB3 (leukocyte immunoglobulin like receptor B3)
- LLGL1 (LLGL scribble cell polarity complex component 1)
- LRRC14 (leucine rich repeat containing 14)
- MIR9-1HG (MIR9-1 host gene)
- MMP16 (matrix metallopeptidase 16)
- MTOR (mechanistic target of rapamycin kinase)
- NAB2 (NGFI-A binding protein 2)
- NDRG2 (NDRG family member 2)
- NPFFR1 (neuropeptide FF receptor 1)
- NR4A1 (nuclear receptor subfamily 4 group A member 1)
- NUP188 (nucleoporin 188)
- PER2 (period circadian regulator 2)
- PGLYRP4 (peptidoglycan recognition protein 4)
- PGR (progesterone receptor)
- PLK3 (polo like kinase 3)
- PLXNB3 (plexin B3)
- PRDM10 (PR/SET domain 10)
- PTPN11 (protein tyrosine phosphatase non-receptor type 11)
- RAC3 (Rac family small GTPase 3)
- RBM48 (RNA binding motif protein 48)
- RGS20 (regulator of G protein signaling 20)
- RNF126P1 (ring finger protein 126 pseudogene 1)
- RNF6 (ring finger protein 6)
- RPL10 (ribosomal protein L10)
- RPL13P5 (ribosomal protein L13 pseudogene 5)
- RRN3P1 (RRN3 pseudogene 1)
- RXRB (retinoid X receptor beta)
- S100A7 (S100 calcium binding protein A7)
- SCAND2P (SCAN domain containing 2 pseudogene)
- SLC16A3 (solute carrier family 16 member 3)
- SLC16A4 (solute carrier family 16 member 4)
- SLC2A11 (solute carrier family 2 member 11)
- SLC35E2A (solute carrier family 35 member E2A (pseudogene))
- SMG6 (SMG6 nonsense mediated mRNA decay factor)
- SNCG (synuclein gamma)
- SNX13 (sorting nexin 13)
- TMCC2 (transmembrane and coiled-coil domain family 2)
- TNKS (tankyrase)
- TRAF3IP3 (TRAF3 interacting protein 3)
- TSC22D2 (TSC22 domain family member 2)
- TUBBP5 (tubulin beta pseudogene 5)
- TYMP (thymidine phosphorylase)
- TYRO3 (TYRO3 protein tyrosine kinase)
- UBA6 (ubiquitin like modifier activating enzyme 6)
- USP20 (ubiquitin specific peptidase 20)
- XIAP (X-linked inhibitor of apoptosis)
- XRCC4 (X-ray repair cross complementing 4)
- ZNF230 (zinc finger protein 230)

Decreased expression (98):
ACTL8, AMH, ARR3, BAHCC1, BTBD8, C19orf73, C4BPA, C8orf44, CATSPERZ, CBX8, CCDC71, CLDN15, CRLF1, CTNNB1, CYP4F11, DCBLD2, DDIT3, DEAF1, DEFB126, DENND2B, DGAT1, DOC2A, DUSP13B, EFNA3, EGFL7,
ENOX1, EPHB6, EXD3, FAM184A, FBXL2, FGF4, FILIP1L, FLCN, FLJ22184, FMOD, FRK, FXYD5, GABRB2, GAMT, GNAZ, H4C3, H4C4, IFNA14, IQSEC2, IRF2BP1, IRF7, KIAA0319L, LAMP3, LARP6, MAPK12,
MATK, MED9, MICAL1, MTA2, MYL11, NALF1, NDE1, NOCT, NRGN, NSUN6, OSGIN1, P3H1, PADI3, PIGZ, PITPNM1, PLAAT4, PMEL, PPP2R5B, PPP3R1, PRR14L, RAB3IL1, RAD52, RAD54L2, RALGPS2, RNF208,
SERGEF, SERPINA5, SHARPIN, SLC35C1, SLC47A1, SND1-IT1, SPON2, SSR3, STARD3, TBC1D19, TEP1, TFAP4, TMEM242, TOM1, TRIM21, TYRP1, WFDC2, XYLT1, ZBED1, ZC3H12A, ZC3H3, ZNF408, ZNF778

Gene set: indapamide-3859
